EGFR DRUGINHIBITION MOUSE GSE27640 SAMPLE 1910
Mus musculus, KEA3, kinase perturbations GEO library

Content: genes that change after a single kinase is perturbed (GEO study)

Genes (301):
Eif6 Serpina3m Lrrc8d Hagh Slco2a1 Spcs3 Rpl9 Agpat2 Rpl35 Tmem126a Ckb Slc40a1 Foxa3 Npm1 Ppm1b Rps4x Arf1 Psma5 Dnajb1 Eif3d Dnttip1 Mup1 Alas1 Rnu6 Rps27
Eif3f Hnrnpc Tmsb4x Serpina7 Rpl23a Dhrs1 Krtcap2 Wfdc3 Mrps12 Paqr9 Clec4g Rpl18 Abcg8 Krt8 Tubb5 Eif4h Rps20 Alad Rpl28 Txndc15 Cers2 Rps17 Grina Glo1 Hamp
Prkcsh Igtp Nme1 Atox1 Aox3 Atp1a1 Serpina1b Serp1 Rplp1 Krt18 Fgl1 Mup21 Dynll1 Fkbp4 Tbcb Il11ra1 Hmgn1 Nudt7 Mrps18b Mrps34 Mif Slc6a6 Pomp Fam25a Ldha
Rpl3 Dpagt1 Itih4 Cdo1 Psme3 Rps19 Fkbp11 Slc25a25 Cyp4a12a Gfer Btf3 Rps21 Eef1g Cebpb Coa3 Ubc Mug1 Hint1 Vkorc1 Clptm1l Rpl34 Gstp1 Sat1 Cbs Stt3b
Ssr4 Serpina1e Rpl38 Igfals Prdx4 Rtraf Srsf1 Rps2 Elob Sec22b Hsd17b7 Anxa5 Rps7 Mcm10 Serpinf2 Atp5mj Tst Ly6d Srsf2 Eif3i Hsp90b1 C8b Gspt1 Acly Mfsd2a
Ces3b P4hb Fga Hba-a1 Tnfrsf12a Fgg Rps15 Itih1 Cstb Hsd11b1 Ss18l2 Sec13 Tubb4b Ssr3 Ost4 Ambp Erp29 Kyat1 Fbl Sod1 Laptm4a Tgm2 Ahsg Cct4 Lcn2
Myh9 Cyp2d9 Lasp1 Pter Egfr Nrp1 Bola2 Prkar1a Cldn1 Fau Errfi1 Cope Anxa2 Eif4g1 Ostc Hspa9 Ppa1 Actb Rpn2 Serpina1d Trir C4b Aspdh Igf1 Eif3g
Pcbp1 Ndfip1 Cdk2ap1 Litaf Gm6548 Lgmn Jagn1 Hapln4 Tfg Cela1 Psmb3 Ctnna1 Crp Serpina10 Etf1 Rps14 Tpst1 Uqcrh Morf4l2 Creld2 Cox5a Hspa8 Nfil3 Oat Calr
Rps26 Rabac1 Mfge8 Jtb Lrg1 Cyp7b1 Blvrb Rps27l Dad1 Mrpl38 Nudc Glyat Ifitm3 Keg1 Tbca Tpm1 Cd14 Atp6ap1 Serpina1c Rpl27 Mcfd2 Thyn1 Mup20 Cyp2c50 Pdia3
Trf Mup2 Tpst2 Cmpk1 Pcsk9 Rpl41 Psma2 Gfus Preb Lrrc59 Vcp Ccnd1 Rpl37 Zpr1 Psmd4 Rpl12 Zfpm1 Ssr2 Inhca Rps24 Rrbp1 Hacd3 Ngdn G6pc1 Lypla2
Rps6 Gars1 S100a11 Mvp Scly Pnpla7 Grhpr Nomo1 Pdia4 Srm Rps12 Bag1 Trp53inp2 Arpc5 Nme2 Bag3 Fth1 Tram1 Uba5 Apoa1 Selenos Rpl36al Gabarap Cyp8b1 Irgm2
Psmb4 Atp6v1f Slc25a39 Cdk2ap2 Slc17a2 Gldc Cyp2c67 Abcg5 Tuba1b Hsd3b5 Fdps Sgk1 Rps13 Aars1 Hnrnpl Ddit3 Fbxo6 Cotl1 Sec61a1 Herpud1 Nubp1 Txndc5 Rps10 St6gal1 Amfr
Mup6
